Gene set: CPC004 HCC515 6H-dorsomorphin dihydrochloride-10.0
Species: Homo sapiens
Database: Enrichr library LINCS L1000 Chem Pert
Set type: genes differentially expressed after treatment with a drug or compound
Resource: https://clue.io/

Up-regulated or higher (132):
- BCR (BCR activator of RhoGEF and GTPase)
- GNG5 (G protein subunit gamma 5)
- ADCY2 (adenylate cyclase 2)
- KAZN (kazrin, periplakin interacting protein)
- FASTKD1 (FASTK mitochondrial RNA regulator 1)
- DYRK2 (dual specificity tyrosine phosphorylation regulated kinase 2)
- CPA2 (carboxypeptidase A2)
- ELL (elongation factor for RNA polymerase II)
- CDC14B (cell division cycle 14B)
- ASRGL1 (asparaginase and isoaspartyl peptidase 1)
- ATP6V0E1 (ATPase H+ transporting V0 subunit e1)
- ENPP1 (ectonucleotide pyrophosphatase/phosphodiesterase 1)
- PGAM1 (phosphoglycerate mutase 1)
- C11orf71 (chromosome 11 open reading frame 71)
- LYST (lysosomal trafficking regulator)
- COPS8 (COP9 signalosome subunit 8)
- SYNRG (synergin gamma)
- BMP3 (bone morphogenetic protein 3)
- PAX4 (paired box 4)
- ATP2B1 (ATPase plasma membrane Ca2+ transporting 1)
- PSG1 (pregnancy specific beta-1-glycoprotein 1)
- DECR2 (2,4-dienoyl-CoA reductase 2)
- KIF17 (kinesin family member 17)
- ANXA2P2 (annexin A2 pseudogene 2)
- INF2 (inverted formin 2)
- INKA2 (inka box actin regulator 2)
- CCND2 (cyclin D2)
- CCL18 (C-C motif chemokine ligand 18)
- CAT (catalase)
- ANKRA2 (ankyrin repeat family A member 2)
- PTPN1 (protein tyrosine phosphatase non-receptor type 1)
- AKR1B1 (aldo-keto reductase family 1 member B)
- PRCP (prolylcarboxypeptidase)
- DGKE (diacylglycerol kinase epsilon)
- KLK3 (kallikrein related peptidase 3)
- ZNF329 (zinc finger protein 329)
- AMDHD2 (amidohydrolase domain containing 2)
- CDH6 (cadherin 6)
- ALOX5AP (arachidonate 5-lipoxygenase activating protein)
- PTPRC (protein tyrosine phosphatase receptor type C)
- DEFB1 (defensin beta 1)
- CAPN10 (calpain 10)
- GAPDH (glyceraldehyde-3-phosphate dehydrogenase)
- CDH3 (cadherin 3)
- ARHGAP12 (Rho GTPase activating protein 12)
- ZNF148 (zinc finger protein 148)
- PLCE1 (phospholipase C epsilon 1)
- ABHD2 (abhydrolase domain containing 2, acylglycerol lipase)
- TBC1D1 (TBC1 domain family member 1)
- LOX (lysyl oxidase)
- KLHL26 (kelch like family member 26)
- HBS1L (HBS1 like translational GTPase)
- IFT81 (intraflagellar transport 81)
- ELF5 (E74 like ETS transcription factor 5)
- MRM2 (mitochondrial rRNA methyltransferase 2)
- CTSS (cathepsin S)
- MLNR (motilin receptor)
- NEU2 (neuraminidase 2)
- RIPOR1 (RHO family interacting cell polarization regulator 1)
- PPP2R5D (protein phosphatase 2 regulatory subunit B'delta)
- MAPT (microtubule associated protein tau)
- ADRA1A (adrenoceptor alpha 1A)
- EI24 (EI24 autophagy associated transmembrane protein)
- IMPG1 (interphotoreceptor matrix proteoglycan 1)
- ITGB4 (integrin subunit beta 4)
- ITGA4 (integrin subunit alpha 4)
- KBTBD11 (kelch repeat and BTB domain containing 11)
- DHRS12 (dehydrogenase/reductase 12)
- DDB1 (damage specific DNA binding protein 1)
- ASB4 (ankyrin repeat and SOCS box containing 4)
- FAM234B (family with sequence similarity 234 member B)
- NRF1 (nuclear respiratory factor 1)
- TRIM13 (tripartite motif containing 13)
- MOG (myelin oligodendrocyte glycoprotein)
- APOOL (apolipoprotein O like)
- TAF1A (TATA-box binding protein associated factor, RNA polymerase I subunit A)
- LDOC1 (LDOC1 regulator of NFKB signaling)
- MIS18A (MIS18 kinetochore protein A)
- CD44 (CD44 molecule (IN blood group))
- ATP2A3 (ATPase sarcoplasmic/endoplasmic reticulum Ca2+ transporting 3)
- P2RY13 (purinergic receptor P2Y13)
- BCLAF1 (BCL2 associated transcription factor 1)
- CEP104 (centrosomal protein 104)
- PIN1P1 (peptidylprolyl cis/trans isomerase, NIMA-interacting 1 pseudogene 1)
- DDX27 (DEAD-box helicase 27)
- TLK1 (tousled like kinase 1)
- UTP14A (UTP14A small subunit processome component)
- PROM1 (prominin 1)
- HAVCR1 (hepatitis A virus cellular receptor 1)
- ARL4C (ARF like GTPase 4C)
- APBB2 (amyloid beta precursor protein binding family B member 2)
- CCDC59 (coiled-coil domain containing 59)
- MAP3K3 (mitogen-activated protein kinase kinase kinase 3)
- MAGOHB (mago homolog B, exon junction complex subunit)
- ANKRD26 (ankyrin repeat domain 26)
- CTSZ (cathepsin Z)
- CYP1A2 (cytochrome P450 family 1 subfamily A member 2)
- COPZ1 (coat protein complex I subunit zeta 1)
- AFF1 (ALF transcription elongation factor 1)
- FEN1 (flap structure-specific endonuclease 1)
- IL16 (interleukin 16)
- KCNMA1 (potassium calcium-activated channel subfamily M alpha 1)
- ADRB3 (adrenoceptor beta 3)
- SRCAP (Snf2 related CREBBP activator protein)
- ADAM17 (ADAM metallopeptidase domain 17)
- HNRNPAB (heterogeneous nuclear ribonucleoprotein A/B)
- H2BC4 (H2B clustered histone 4)
- DTNA (dystrobrevin alpha)
- AHCYL2 (adenosylhomocysteinase like 2)
- MAPKBP1 (mitogen-activated protein kinase binding protein 1)
- TAF6 (TATA-box binding protein associated factor 6)
- PNP (purine nucleoside phosphorylase)
- OLFML2B (olfactomedin like 2B)
- BIK (BCL2 interacting killer)
- WASHC3 (WASH complex subunit 3)
- ACAA2 (acetyl-CoA acyltransferase 2)
- OGT (O-linked N-acetylglucosamine (GlcNAc) transferase)
- CLCNKB (chloride voltage-gated channel Kb)
- LARP1 (La ribonucleoprotein 1, translational regulator)
- TMEM156 (transmembrane protein 156)
- BTF3P11 (basic transcription factor 3 pseudogene 11)
- ITGA2 (integrin subunit alpha 2)
- NPAS2 (neuronal PAS domain protein 2)
- ANXA2P1 (annexin A2 pseudogene 1)
- LAP3 (leucine aminopeptidase 3)
- IGHM (immunoglobulin heavy constant mu)
- RAD50 (RAD50 double strand break repair protein)
- PGRMC1 (progesterone receptor membrane component 1)
- HDGFL3 (HDGF like 3)
- ING1 (inhibitor of growth family member 1)
- PNLIPRP2 (pancreatic lipase related protein 2 (gene/pseudogene))
- MROH9 (maestro heat like repeat family member 9)

Down-regulated or lower (97):
ZSCAN12, DNAJA3, HOPX, CYP17A1, DIAPH1, BRCA2, EIF1AX, CTSD, GAL, CFLAR, ZPBP, CHL1, EPAS1, GRIP2, ARL1, FGF12, GFPT1, NUCB1, ASGR2, FGFR2, SNHG20, CYP4F11, CRK, ATP8B4, EFCAB11,
STAT5B, JMJD6, CYP4A11, ABHD17A, HROB, CLPX, TP53BP1, HSPH1, BACH1, DSCR4, SGCB, SPAG7, GUF1, ARFRP1, GLRX, PTPRD, PCM1, GSTZ1, MELK, BCAN, APRT, FKBP4, CYP3A43, CASP3, BPHL,
EML3, SLC30A10, AKR7A3, ADAM23, CALML4, CCHCR1, LPGAT1, VAT1, EED, RPIA, APOC4, RUVBL1, HGF, ADD3, GTF2E2, CCN2, EIF2B1, INPP1, CDHR1, DMAC2L, FOXD2, BLMH, AGGF1, SLC3A2, COMMD8,
LYRM1, HOXD10, FOXP3, CROCCP2, CENPC, GARRE1, DPM3, TAOK2, DCAF8, DEPDC5, KIF14, FASTKD2, EGFR, HFE, DLEC1, KDELR2, AKAP13, PSME2, STK25, BNIP3L, EHD2, ZNF586
